# Cell-essential genes in SJNB-7

Organism: Homo sapiens
Source: BioGRID ORCS
Library: Human CRISPR Library v.1.1 (CRISPRn, knockout, Cas9)
Format: Pool, negative selection
Genes scored: 17995
Analysis: BAGEL
Hit criterion: Score.1 (Bayes Factor) > 0.0
Study: Behan FM (2019), PMID 30971826

Genes with a Scaled Bayesian Factor (BF) greater than 0 were identified as fitness genes (hits) for this cell line in this CRISPR screen. The modified BAGEL analysis computed gene-level BFs by the sgRNAs by averaging them instead of summing them. A 5% FDR threshold was used.

Hits (2210):
DARS1, DAP3, CTDP1, CSE1L, CRNKL1, INTS11, CPSF3, COPS5, COPB2, TSLIG1, COPB1, YARS1, CNOT3, XRCC6, CKAP5, WEE1, UTP4, WDR77, CHMP4B, WDR18, CHMP2A, WDR1, CFL1, VRK1, CENPA,
VPS28, CDK7, VPS25, CDC7, VCP, CDC42, UXT, CDC27, UBTF, CCT6A, UBL5, CCNK, UBE2N, CARS1, UBE2M, CAPZB, UBE2I, BIRC5, UBA52, BCL2L2-PABPN1, U2AF1, BANF1, POLR1F, AURKB, TUFM,
ATP6V0D1, TUBGCP4, ATP6V0C, TUBB, ATP5F1A, TUBA1B, ATP2A2, TTC27, ARL2, TRAPPC3, ANAPC10, TPT1, ANAPC1, TOP3A, ALG2, TOP2A, ALG1L1P, TOE1, ALG1, TIMM9, ACTL6A, TIMM13, ABCB7, THOC2, THG1L,
TBCB, SSU72, SS18L2, SRSF3, SRP54, SRP19, SPC25, SNRPG, SNRPF, SNRPE, SNRPD3, SNRPD2, SNRPD1, SMU1, PRELID3B, SF3B5, SF3B4, SF3B3, SF3B6, SF3B1, SF3A3, SF1, SEH1L, SARS2, SARS1,
RUVBL2, RRN3, RRM1, RPSA, RPS8, RPS7, RPS3, RPS28, RPS23, RPS21, RPS20, RPS19, RPS18, RPS16, RPS15A, RPS15, RPS14, RPS12, RPS11, RPP38, RPLP2, RPL8, RPL7, RPL6, RPL5,
RPL37A, RPL34, RPL32, RPL31, RPL30, RPL3, RPL27A, RPL26, RPL24, RPL21, RPL19, RPL18A, RPL17, RPL15, RPL13, RPL12, RPL11, RPF2, RPA3, RPA2, RGPD6, RFC5, RCL1, RCC1, RBX1,
RBM14, RANGAP1, RAN, RACGAP1, QARS1, PUF60, PSMG4, PSMB6, PSMB3, PSMA6, PSMA3, PSMA2, PRPF38A, PRPF31, PRPF19, PRMT1, PRELID1, PRAMEF5, PPWD1, PPP4C, PPAN, PPA1, POP5, POP4, POLR3B,
POLR2K, POLR2H, POLR2F, POLR2B, POLR2A, POLD1, PMPCB, PLK4, PLK1, PHB2, PHB1, PHAX, PGD, PFDN6, PDRG1, PCNA, PCID2, PCBP2, PCBP1, PAK1IP1, PAFAH1B1, ORC6, NXT1, NUTF2, NUBP1,
NSF, NPIPA5, NOP58, NOP16, SNU13, NEDD8, NEDD1, NDUFA3, NCBP1, NAT10, NARS1, CIAO3, NAPG, NAPA, NAA50, NAA38, MYCN, MRPS21, MRPL34, MFN2, MED6, MED4, MED31, MED20, MED18,
MED14, MED11, MCM2, MARS1, MAGOH, MAD2L2, MAD2L1, LYRM4, LSM5, LSM3, LSM2, LONP1, LCE1E, LAS1L, KIF23, KIF11, KDSR, KAT8, INTS9, IARS1, HNRNPK, H2BC15, H2BC7, H2BC3, HEATR3,
HEATR1, HARS1, GTPBP4, GTF2E2, GTF2B, GSPT1, GPX4, GPN2, RACK1, GGPS1, FERMT2, FDXR, FAU, FARSB, CIAO2B, FAM86B1, ESPL1, ERH, ERCC3, EIF6, EIF5A, EIF4A1, EIF3F, EIF3D, EIF3B,
EEF1A1, DTYMK, DTL, DNMT1, DNM2, DKC1, DHPS, DHDDS, DDX47, DDX39B, DDOST, DDB1, DBR1, UBE2D3, MCM6, HSCB, HAUS1, RBMX, SUPT5H, POLR3A, NRDE2, ATP5PB, XAB2, GNB1L, BCS1L,
WDR33, SNRNP25, GNL3, BRF2, HAUS6, CDIPT, TTC4, TFIP11, SRSF2, ABCE1, SEPSECS, GTF2E1, DYNLRB1, GTF2H3, EIF2S3, ARPC4, SBDS, CDC20, BUB3, AARS1, LSM4, TONSL, LUC7L3, TRMT112, VARS1,
RBBP5, RSL1D1, PNPT1, LTO1, CLP1, RPL36, NDUFS2, MCM7, TIMM10, PSMB4, RPLP1, RPL18, PSMD6, HJURP, DMAP1, RHEB, SOD1, CTR9, MRPL41, MFAP1, EIF3G, CDC16, GRWD1, ELL, GUK1,
RRP7A, PRMT5, CENPM, EIF4E, DDX49, SKIC8, WDR43, SMC4, EIF3A, ACTR2, SNRPA1, RPS5, NCBP2, TELO2, DDX20, SUPV3L1, MRPL17, MDN1, RPS6, SAE1, ZMAT2, RPL23, PPP1R8, PPIL2, TRNT1,
MED29, CPSF2, SNUPN, GTF3C5, EEF2, DNAAF10, TSR2, PSMA7, MED26, ATR, NIFK, NDUFS5, WDR75, YJU2, RBM25, NUF2, OSGEP, ISCU, TUBGCP6, SACM1L, MED21, CDK1, RAD51, ARIH1, NUP155,
SEC13, CDT1, NDUFA13, MED25, CCT3, NOL9, GTF3C1, MCM5, DYNC1I2, ATP6V1A, POLR2E, GINS2, PSMA5, RPL13A, TRMT5, EIF2B5, TOMM22, SRSF11, BCAS2, HSPA8, UTP6, RPL7A, KIF4A, RPP21, MRPS34,
SNRNP200, ATP5F1D, MTG2, GINS4, GMPPB, SNAPC3, CHAF1B, POLRMT, RPL10A, GPN1, SRSF7, NOP56, UFD1, POLD2, TXNL4B, ILF3, GEMIN5, EIF2B2, SAMM50, NOM1, HINFP, PWP2, RBBP4, GINS1, KANSL2,
EIF4A3, IMP4, BUD23, PNO1, PSMA1, MAK16, CCNH, RPLP0, PSMC3, MMS19, PSMB2, RFC2, SYMPK, PSMD2, MARS2, RTCB, FDX2, RTF2, POLR1E, EIF1, ZWINT, CDC5L, DHX37, SSBP1, ALDOA,
RPS27A, PYROXD1, KIF18A, ILK, ALG14, TAF1C, CINP, ACTR10, TAF1B, TRAPPC2, CCAR1, SCAP, NOL6, RPL36A, PMF1, PFDN2, VMA22, U2AF2, PIH1D1, TUBG1, GTF2A2, ATXN10, HDAC3, OGT, ZBTB35,
SART3, RRS1, CENPK, HAUS5, PKMYT1, NRF1, EIF3I, DDX54, MRPS25, TRAPPC8, PGGT1B, DDX56, EFTUD2, CCT8, POLR2D, BRIX1, HNRNPL, NDUFV1, NPM1, REXO2, TBC1D3F, INCENP, NSL1, NAA15, ELAC2,
SSRP1, PSMB5, POLR2C, NDUFS8, DHX9, PDCD11, RAD17, EIF2B4, CHAF1A, CHMP6, HMGCS1, SNAPC1, MRPL47, PIK3R4, RBMXL1, SASS6, RPP30, COPA, CHCHD4, HYPK, LSM7, MT1E, NOL10, MRPS12, CDC23,
WDR7, ITGAV, GEMIN6, SEC61G, RBM17, SNRPB2, CDK9, USP39, NUP98, POLR2L, UPF2, LARS1, ARMC7, NDUFC2-KCTD14, SRBD1, TERF1, RPL28, MRPS16, KRTAP5-10, UPF1, ATP6V1B2, AATF, MED27, DNLZ, SUPT6H,
PNKP, ELP2, AP2M1, TTC1, TANGO6, COPS8, USP5, RMP24, TRAPPC1, TTI1, NHLRC2, ECD, COPS6, AP2S1, SPDL1, PRPF38B, ATP5F1C, IPO13, RIOK1, ILF2, H2BC9, RPP14, NDUFB3, GEMIN4, ALG11,
DCTN6, PPIL4, HTATSF1, WDR70, EPRS1, AQR, EIF4G2, POLR1B, NIP7, EXOSC2, GTF3C4, NUP93, PES1, POP7, CENPW, PARS2, DHX33, TAF6, ENY2, DUT, NOB1, XRN2, ELP3, LETM1, RTRAF,
MED22, ATP6V1C1, ELOB, KARS1, IGBP1, RRP12, NSA2, SPCS3, SNAPC4, PRC1, STN1, RRP9, TRIM49D1, PITRM1, NOSIP, AAMP, MPHOSPH10, COPZ1, DDX18, KRR1, RPA1, THOC5, CSTF3, HAUS4, GGTLC2,
RPAP1, CIAO1, NUP214, TEFM, PLRG1, DDX21, THOC3, NUBP2, PDCD7, MRPL45, NDUFA8, DHX15, ECSIT, CLTC, TAFAZZIN, RPL7L1, YBX1, MRPS10, DNAJA3, RPL38, DHX36, SNRNP70, HUS1, SNRNP40, DPH3,
POLR2M, CDC45, METAP1, NDOR1, UQCRC2, DOHH, ZPR1, POLR3F, EIF3CL, MRPL21, TRIM37, LSM11, SLC7A6OS, GTF2H2, TP53RK, CEBPZ, BNIP1, RNGTT, XRN1, DAD1, NDUFC2, SNRPB, CENPN, MTPAP, NDUFA6,
RPL14, BRF1, UTP25, DCTN4, EMC3, TEX10, TAMM41, GARS1, ELP4, UTP11, SDE2, TARS1, TAF13, ELP6, MRPS35, SLC30A9, MED16, DDX6, SNRNP27, CMPK1, FECH, CHEK1, NDUFB4, AFG2A, RNPC3,
NCAPG, SNAPC5, RPUSD4, OIP5, MRPL24, MAT2A, UBA2, SUPT16H, ABT1, SNAPC2, PTCD3, RPL27, ATP6V1H, SMC5, ATP6AP2, MRPL38, CRCP, CNOT7, EXOSC3, PIK3C3, DDX52, CDC37, NDUFB7, NUDC, XRCC5,
TPI1, TUBGCP3, RPL23A, MRPS18B, MTREX, PKM, WDR3, MED28, RPS9, POTEM, PGS1, PSMB7, SLU7, MRPL43, RPL4, CDC123, PARD6B, DNAJC11, RABGGTB, PRPF8, SNF8, DPCD, H2AC14, TRIAP1, POLR2I,
ELP1, NDUFA9, EXOSC7, FARSA, WDR82, SRSF1, WARS1, URI1, UQCRFS1, TXNL4A, TUT1, TOMM40, TBCA, SNW1, SNRNP35, SF3A2, RNMT, RMI1, RARS1, PWP1, PSMC6, PPP1CB, POLR1C, NUDT21, MRPS14,
IMP3, EXOSC6, ERCC2, DYNC1H1, DDX59, DDX10, CTNNBL1, CSNK2B, CCT2, SPOUT1, RMP64, ATP6V1E1, ANKLE2, MTO1, TBCD, RPE, COPS2, CDK11A, TARDBP, POLR3C, TFAM, PREB, PGLS, USPL1, PRPF4,
TBL3, UROD, TUBE1, TWNK, EIF1AD, NGDN, TUBGCP2, SF3B2, GTF3C2, MRPL44, MRPL35, CCNL1, HAUS7, PAM16, UQCR10, GEMIN8, RBBP6, RPS13, ANAPC2, TOP1, UTP20, MYBL2, CMTR1, MSTO1, GEMIN7,
LRPPRC, HNRNPH1, MED30, AFG3L2, NUP85, TRA2B, NUP50, LIN52, SMC6, SF3A1, MRPL27, VIRMA, TRMT61A, PSMD13, HNRNPC, DDX1, UQCRC1, MRPS6, SFPQ, GPHRB, COQ2, PLGLB2, GTF2F1, CHCHD1, EMC7,
SPICE1, SON, PTPA, RIOK2, NOL8, CYCS, CRKL, TFRC, COPE, MRPL28, BTAF1, PSMA4, PISD, NAA20, TCP1, EBNA1BP2, RAC1, RAE1, COQ4, NSMCE1, UBB, PTPMT1, GTF2H1, GRPEL1, YAP1,
SKP1, FNTB, FXN, POP1, NUP160, RFC4, ECT2, SLIRP, CTCF, MED19, RPS24, NOC2L, POLR1A, METAP2, NUS1, SMG6, PSMG3, ORC1, RBBP8, PSMD14, TSLIG3B, MRPS18A, DOLK, HAUS3, KRTAP4-11,
ABCF1, AFG2B, AIRIM, EIF2S1, DONSON, TIMELESS, NMD3, SBNO1, DHX16, POLD3, RBM22, CACTIN, MRPL49, TBC1D31, ZNF236, MBTPS2, H2BC4, GTF2H2C, ATP6V1D, CCT7, NDUFAF1, NDUFB9, MRPL54, NCAPH, CHERP,
NUP133, GOLT1B, FCF1, MRPL53, UTP15, NDUFB8, CENPE, TRAPPC11, KIF20A, MRPS5, TPX2, REV3L, WDR25, DDA1, SPRTN, INO80, CWC22, THOC1, TAF10, RTEL1, COX17, NDUFAF3, TIMM22, NUP43, DPAGT1,
PDSS1, KNTC1, RAD1, DCTN3, NOC4L, USP10, BUD31, MTOR, MRPL46, PSMC2, PABPC1, SDAD1, ATP5MG, SLC35B1, LSM10, PSMD4, MAX, NDUFS7, MRPS22, GLRX3, SRRD, MCM4, GNL2, MRPL9, XPO1,
ISCA1, ADAT3, PPP1R12A, FAM32A, BCCIP, ISG20L2, COPS4, PMF1-BGLAP, CHORDC1, MRPS18C, PRAMEF6, MYRF, EXOSC4, BRPF1, RMND1, NUP88, RRM2, WDR55, SRSF6, PRPF40A, PSMD12, GTF2A1, UQCRQ, SHQ1, AIFM1,
LCE2A, WDHD1, ARID2, YKT6, DR1, FBXO5, TSEN34, MRPS26, CLNS1A, AK6, SUPT3H, TMEM126B, ACTR6, BMS1, BCLAF1, MRM2, DDX24, FUBP1, NARS2, FDPS, EXOSC5, COG3, RPAP2, MRPL23, NLE1,
TSG101, RFC3, SUPT4H1, ATRIP, PYURF, TFB1M, SEM1, RPL22, RPL35A, COX4I1, WDR12, DDX5, COQ3, SIN3A, TRAPPC5, MEPCE, DARS2, NDUFA11, KCMF1, TPRKB, DDX28, KPNB1, ASF1A, TICRR, GMPS,
POTEJ, EMC4, TIMM44, CHMP7, RPF1, HNRNPM, MRPS27, PTPN11, MTIF2, ARPC2, EMC2, MCM3AP, SLC25A26, PCF11, ATP6V1G1, XRCC2, NSUN4, ING3, FARS2, DCTN5, ZCRB1, RANBP1, BYSL, GPS1, WDR36,
PSMG2, DSN1, TXN, ORC4, NAE1, WDR46, RPL35, NAA10, CDC6, YARS2, EFL1, PTPN23, UBA1, INTS4, MTBP, EXOC8, MBTPS1, LLPH, ANAPC4, ATP6V1F, USP7, ESF1, PTBP1, MRPL37, ANAPC5,
SMARCB1, NHP2, COX5A, PSMD11, YAE1, SLC25A3, LAGE3, GINS3, RHOA, UBE2L3, MRPL11, PPP1R11, PSMD3, KIN, NVL, FNTA, PRR13, MNAT1, SDHC, NOP10, WDR83, H3C14, NOPCHAP1, OTUD5, PGAM1,
CUL3, SYF2, MED24, MYBBP1A, NDUFA10, ZNF705D, NAA25, DOLPP1, RFPL4AL1, NUCLEOLIN, RGPD2, TRMT10C, RAD51C, WRAP73, BUB1, RPAP3, POLA1, EXOC5, TUBA1C, UTP18, DHFR2, RPS2, MZT1, KRTAP5-6, KRTAP5-11,
H2AC16, SMC2, TOMM70, DDX51, NDUFS1, DNTTIP2, KTI12, ATP5PO, RSL24D1, TRUB2, PPP1R10, EIF3M, AURKAIP1, SCO2, SPCS2, COA5, KDM8, DNAJC19, RTTN, PSTK, EGR2, AARS2, PRPF3, DNAJC8, MRPL36,
RNF103-CHMP3, NSMCE2, ZNHIT2, LCE1F, EXOC3, CDCA8, PDCL, GPKOW, NKAP, TRNAU1AP, TTF1, GOLGA6A, DPH1, GTF2F2, POLR2G, MRPS31, NOL7, SEPHS2, MED17, MRM3, SLC39A7, NPAT, THAP1, RHOQ, FSAF1,
CPSF1, MRPL55, RRP1, RBM42, EXOSC8, THOC7, GPHRA, YJU2B, CNOT2, MED9, NR2C2AP, TEN1, POLE3, NOL12, INTS3, TOMM20, POLR3K, POLR1H, PPIA, ZBTB11, COX6B1, SRD5A3, HCFC1, ISCA2, SMARCE1,
DHX30, MRPL4, TMA16, GATB, HNRNPA2B1, NOP14, MRPS24, GET4, PMPCA, RIMBP3B, POLE, ZNF335, NELFCD, NDUFAB1, TTK, CEP44, MMGT1, EIF3J, TRRAP, SPC24, EZR, MRPL32, CNTNAP3B, NAA35, RNF20,
EIF3E, PSMC4, MCRS1, TXNRD1, DNAJC17, BRD4, ADSL, RNPS1, LCE2B, HSP90AB1, BET1, METTL17, EXOC2, PSMB1, UQCRB, TIMM50, AGPAT5, SRRT, VMA12, LSM6, MRE11, CENPC, TKT, AHCYL1, U2SURP,
KRT86, TPR, CDC73, NUBPL, C12orf75, PAF1, VPS13D, DCP2, KRTAP5-8, PRIM1, MRPL16, DDX27, MASTL, ACLY, MTG1, DHX35, VCY, GLMN, ZNF407, GPN3, LAMTOR3, NELFB, GAK, INTS2, MED10,
SAP30BP, OPA1, MRPL10, ZNG1A, MRPL48, TSR1, HAUS2, CCT5, HEMK2, ATAD5, DHX38, HMGA1, ELOC, BOP1, WARS2, IFITM3, KANSL3, WBP11, RPS10, H2AC15, ZBTB2, VHL, MCM3, KANSL1, AHCTF1,
KRTAP9-4, DNAAF5, SGO1, WBP1, RFT1, GTF2IRD2B, STRIP1, WDR5, DDX41, EIF3C, PRPF6, TMEM167A, RPP40, RBM8A, NCAPD2, ICE1, HCCS, CSTF1, DEFB105B, ARCN1, UBA6, HIRA, SCFD1, SVBP, CENPL,
SETD1A, EXOC1, AQP7, INTS13, TNPO3, ATP5PD, NDUFB6, 729574, ZCCHC9, VPS35, UBR5, ICE2, CSK, ZBTB17, VMA21, LTV1, ALYREF, METTL14, NUP205, KRTAP5-1, MRPL20, DPY30, INO80B, MESD, FTSJ3,
RINT1, NMT1, SOD2, NDUFAF8, GGTLC1, GABPB1, GPI, ARHGEF7, LCE2C, RCC1L, CTU1, NGRN, PDE12, PRKCI, DUXA, AASDHPPT, NDUFAF6, USP17L5, ADAT2, DMAC2, PRPF18, VPS29, RBM19, NDUFAF7, ATP6AP1,
ACTR8, SNRPA, MED7, NOC3L, OSTC, DSCR4, MCAT, HSP90B1, MCMBP, ATP5MGL, H2BC13, CFAP298, MRPL3, STRAP, SRFBP1, LARS2, MRPS30, VTI1B, INTS10, RPN2, KXD1, H2AB1, UBE2NL, EEF1B2, SSB,
PABPN1, NUP107, DDX46, DENR, NUP62, ACTR3, NBAS, RIC8A, DGCR8, TARS2, ENO1, POM121C, EIF2S2, GET3, SNRPC, INTS8, CCDC59, IARS2, FIP1L1, EAF1, SRP9, ORC5, EIF5AL1, HSD17B12, TINF2,
HSPD1, POU2F1, MRPS17, PIP5K1A, COA7, H3-4, BUB1B, E4F1, COX10, USP9X, ALG13, UBAP1, MRPL22, NDUFB1, URB1, SMG1, RPTOR, CPSF6, FASTKD5, ASCC3, TSEN2, GRSF1, CCT4, TFB2M, RRP15,
NPLOC4, CEACAM8, MRPS33, TMEM242, PSMD1, UQCC3, GBF1, YIPF5, CARS2, COA6, DPH6, COA3, ZC3H8, RNF113A, CDK12, PPIE, TTF2, KIF14, GFM2, SKP2, CEP135, MRPL39, POLA2, RSU1, DROSHA,
NME6, HIGD2A, NOA1, TAF8, MRPS11, H3C13, DCTN2, AP1S2, PARVA, EIF2B3, RAD51D, F8A3, TMEM258, GFM1, CCDC144NL, AP2A1, PDSS2, ERCC6L, MIPEP, PELP1, ADSS2, GTF3A, NCKAP1, MIIP, BACC1,
DDX23, LIN9, AFDN, SUGP1, RPS19BP1, SREK1, NUP35, SEC61B, NDC80, SNRNP48, MIS18BP1, MRPL58, EIF4G1, NXF2, ANKRD11, XRCC3, UROS, ATP5F1B, SLC25A28, RBFA, ROMO1, ANAPC11, ZNF492, ZNHIT3, GNL3L,
DHX8, TAF2, MRPS23, DBF4, NFRKB, H2AC17, HSPE1, SIGLEC11, TTI2, IER3IP1, KNL1, SAP18, ZNF443, PSMC1, ZNF207, COMMD3, LYRM2, CCDC12, TCOF1, MTRF1L, SLBP, UBE2S, METTL16, TSFM, KRTAP4-8,
DIMT1, NDUFC1, GADD45GIP1, CAP1, STIL, PPA2, DDX55, PNN, GTPBP10, PPP1R7, C9orf78, CCDC77, LSG1, NUP153, EWSR1, GEMIN2, FOXRED1, CIAPIN1, TMEM183A, VMP1, CRCT1, MRPS2, GTF3C3, SLF1, UTP23,
ATPAF2, SENP6, CHD4, LIMS1, COX15, TMEFF1, INTS15, CEP290, CPSF4, TIMM29, ADH5, SPDYE1, PPP4R2, POLE2, LCE2D, ZNG1C, CENATAC, VCX, HMHB1, SRP72, POMP, KRABD4, CHD8, SMNDC1, TUBG2,
PSMD7, EIF2B1, LIG1, IMPDH2, THAP11, BANP, AK2, NUDT4, SRCAP, TLK2, IPO7, DMAC1, MCL1, HYOU1, TAF1A, BARD1, NDC1, ESS2, CCND1, LENG8, IBA57, PTK2, OXA1L, EIF5, CDC26,
CEPT1, LIMS3, PPAT, UTP14A, NDUFS3, GLE1, PPAN-P2RY11, COPG1, TIMMDC1, RTF1, FBXW7, UBE2V1, NUP54, GTF2IRD2, KDM1A, ABHD17A, SURF4, RNF168, CSNK1A1, CXADR, SMC1A, NCF1, DEXI, LCE1A, EPC2,
URB2, SKA2, H2BC11, AURKA, SRP14, MRPL2, DNAJC24, CCDC144A, EDC4, VPS50, TRMT6, UBA3, USP36, INTS14, SUCLA2, KATNB1, SCGB1C1, ARF6, HARS2, PRRC2A, EARS2, YY1, COX6C, PRR23D1, GATAD1,
COX18, NFU1, BRD7, HNRNPCL1, WDR74, SMG5, SRP68, MTERF1, CCDC86, WDR24, PSMD8, YWHAZ, MRPL42, NDUFA1, MMS22L, EBPL, STT3A, RARS2, ATP1A1, CENPI, PET117, MAGEA2, RPS25, SEC63, ACTG1,
PGBD3, PPIL1, GNA13, ALG10B, ZNHIT6, GPATCH1, DPPA3, ASH2L, SERBP1, SART1, NFYC, OLA1, COX11, FBXW10B, POLG, STX5, NUDCD3, RASA4, MT1H, CNOT1, WBP4, SAFB, LSM14A, NDUFB2, LGALS9,
MVK, XPNPEP3, PTP4A1, ETF1, YME1L1, PPP1R2, RALGAPA1, TMED10, PAPOLA, PNISR, INTS7, IDI1, RAB18, F9, HIKESHI, DDX11, POLR3G, SRRM1, CAMLG, CTC1, NRBP1, DNAJC9, GAPDH, HTT, SSBP3,
ZNF468, SEC61A1, ARGLU1, RAMAC, FIG4, MRPL50, ERAL1, LAMTOR2, HIGD1A, EIPR1, VPS18, TIPIN, GRB2, XAGE3, POLR1D, VEZT, IFNL2, SMS, PSG5, OSBP, RAD9A, NDUFB5, FAM86C1P, CCDC25, COQ7,
FBXL12, PRP4K, SOX11, HIBCH, UQCRH, MRPL52, ELP5, MED23, COX7B, FAR2, CWC25, SPRR2G, H3C15, SETD5, RAD50, SFSWAP, TMEM236, IMMT, GAGE12H, ZNF98, NCAPH2, IGF1R, BTF3, UBE2C, LRR1,
MED8, EXOC4, DMXL1, NSMCE3, TUBGCP5, ASPHD2, STX18, PHC1, P4HA2, AP1G1, ZMAT5, EAPP, CLSPN, CRIPT, AMBRA1, RPL37, C1D, USP34, ALG6, IPO9, DMRTC1, ITM2B, BMPR1A, CNOT9, FKBPL,
NUFIP1, HMGB3, LDB1, FAM171B, ADAM21, H2BC8, HSPA9, POLE4, MVD, CRLS1, SCYL1, SLC25A51, MCM10, ATP5MC1, NASP, NUTM2F, PRDM10, DEFB129, NRDC, DHFR, H2AC19, CEP192, GSTA5, MRPL30, METTL15,
GOSR2, POTEI, EXTL3, MCTS1, THUMPD2, CLUH, THAP5, LIN54, TCEAL9, USP8, COMMD6, KMT5B, UBC, LYRM7, ANKRD52, RNASEH1, KDM5B, GTPBP3, MPV17L2, MED1, RABGGTA, COG6, H2AJ, GFER, KRTAP4-2,
HORMAD1, RAD9B, USP37, ARMC5, MIS18A, SLK, PA2G4, DNAJC6, ZRANB2, COX14, RBMX2, ACTR1A, NFE2L3, EIF1AX, MRPS28, TAF7, TNS3, CUL1, GSK3B, PHF12, PRAC1, TADA1, MRPL15, BNIP3, NEK1,
ETFRF1, GYPE, MYL12A, CYC1, ZC3H13, RAB1B, WAC, CHMP3, POLR3E, XRCC4, TBP, DRD5, BMF, TXN2, PBX1, SPRR1B, MRPL13, ZNF212, FBL, HSBP1, INHBE, RPRD1B, CHCHD3, NMNAT1, SCD,
RASA2, PARL, PRB1, PLAC9, MECR, GTF2H4, IPO4, RPS6KB1, TIMM23, CKS2, PKN2, DCPS, COQ5, STARD7, DIS3, ATP2B4, MRPL14, SRPRA, PPP1R15B, VPS52, NCAPG2, TSEN15, COG2, H2AC12, TRAPPC13,
GTPBP8, HAUS8, GIGYF2, MTFMT, HPR, CD86, CHMP5, TCERG1, ELOF1, FDX1, CENPH, KLRC2, NOL4L, FAM168A, TSEN54, VPS37A, PRAMEF22, NAMPT, RNASEH2A, UPK3BL1, SSX3, ZWILCH, TAF11, COG8, RRAGA,
H2AC4, SPTLC2, KRTAP21-1, BAZ1B, VCL, SPIN2A, OXSM, PRPF39, PCDHB7, EXOC7, RABL2A, RPS29, VEZF1, CFAP20, LCE5A, TRIM49, BRCA1, SRSF10, SUMO1, HSD17B10, LCE3C, SLC35B4, ZNF431, DCLRE1A, ANLN,
H3-3B, GOT2, P2RY10, IK, CCDC174, ZNF830, AK3, COXFA4, NOP53, ZNF593, TCEA1, SMARCA4, RAPGEF1, KRTAP5-3, RFC1, ATL2, IGF2BP2, MRPL19, NEFM, ELOA, NOP9, CDK2, IGLON5, HSPA5, MT1A,
COX5B, DLGAP5, TVP23C-CDRT4, KRTAP13-2, CNN2, MICOS10, ANKRD36, SPMIP10, TOMM20L, TIGD4, SETD1B, ARID4A, ACACA, MRPS9, CLASRP, ZNF479, RRP36, CS, MIS12, EMC6, PSMC5, XPO5, REP15, NDUFA5, TACC3,
LIG3, ITGB5, SNIP1, GLTP, COQ6, SLC31A1, NDUFV2, PTDSS1, ZC3H4, TMEM69, RHBDF1, PARN, AKTIP, IL21R, CHRNE, USP1, CCDC107, GLI1, GLRX5, FKBP8, ZNF285, PTMS, DGCR6L, ORC2, S100A14,
BRI3, NCSTN, F2R, COMMD5, CDC40, CAPRIN1, TUBB2B, EEF1G, METTL18, CXCL2, IL12A, GNA12, SLC25A5, PRKRIP1, DCAF6, LIMD2, FCHO2, DNAJA1, HEPN1, GZMH, TIPRL, RMI2, SRPRB, YEATS4, ATP13A1,
CNEP1R1, ITPK1, KRT14, NDE1, LARP1B, BCAP29, H2AC20, PDCD5, ZFC3H1, NRAS, UBQLN4, NDUFAF5, ATP2B1, BAK1, MST1, RAB28, COX16, SEPHS1, ELK1, FAM91A1, TRIM28, PPP5C, KRTAP4-6, MRPS7, PUM3,
ABCD3, BMP8B, PPCS, UGT2B15, FIBCD1, SLC9B1, EBLN1, TEDC2, MRPL40, NPHP3, TAS2R10, VPS16, TGS1, LETMD1, COMMD4, POLR3H, TCEAL7, KAT5, TOPBP1, GGT1, USP14, BOLA3, ERBB3, H2BC6, FEN1,
CLCC1, MCOLN3, NCAPD3, RPS4X, RNF8, PPT2, CFAP410, ISY1, RAP1B, YLPM1

Cells: SJNB-7 (Neuroblastoma Cell Line)
Setup: Timecourse, 14 Days
Phenotype: cell proliferation
